# Astragalus Polysaccharide Berberine Ir-Hepg2 GSE139929 1

Organism: Homo sapiens
Source: Enrichr library RNAseq Automatic GEO Signatures Human
Set type: genes differentially expressed between conditions of a GEO RNA-seq study

Up-regulated or higher (250):
A4GALT, ABCC3, ABHD10, ABHD4, ACBD3, ADGRB2, ADGRG1, ADIRF, AHNAK2, AHR, ANXA10, ARHGEF18, ARHGEF4, ATOSB, BCL2L13, BCL3, BCL6, BEGAIN, BHLHE40, BIRC3, BIRC7, BMF, BTG1, C11orf68, CAPG,
CCDC85B, CCHCR1, CCNG1, CD68, CDC25B, CDK18, CDKN1A, CDKN1C, CDT1, CEBPB, CFB, CH507-42P11.8, CLDN4, CLIP2, COQ8A, CORO6, COX6B2, CPNE1, CRAT, CREBRF, CRY2, CTD-2574D22.6, CTSB, CUL7, CYP1A1,
CYP1B1, DBP, DCAKD, DDB2, DERL3, DLG4, DPM3, DUSP1, DUSP5, DVL1, EFNA4, EIF1, ELF3, EML2, EPHA2, EREG, ETS2, EVI5L, F11R, FCHO1, FHL2, FLOT1, FOXO4, FZD10, GAB2,
GATA4, GCNT3, GDF15, GFER, GPCPD1, GPX1, GRAMD1A, GRB7, GREM1, GTPBP1, GTPBP2, H1-0, H1-10, HBP1, HDAC9, HES4, HES7, HIBADH, HLA-A, HLA-B, HLA-E, HOXB9, HSD17B8, ICAM5, ID1,
IER3, IFITM1, IFITM2, IGFBP4, INSIG1, IQCN, IQSEC2, IRAK2, IRF2BPL, ITGA3, ITGA5, ITGB4, ITPRID2, ITPRIP, JAK3, JMY, JUNB, KLF9, KLHL24, KYAT3, LAMB3, LDLR, LETMD1, LIF, LIMA1,
LPCAT4, LRP10, LYSMD1, MAPRE3, MDC1, MEF2D, METTL25B, MIB1, MN1, MT-ND6, MT2A, MTHFR, MYC, MYEOV, MYO18A, MYO1G, N4BP3, NAA80, NBR1, NEK2, NELFA, NEU1, NFKB2, NFKBIA, NFKBIE,
NFKBIL1, NFKBIZ, NIPSNAP1, NR1D1, NR1D2, NR3C1, NR4A1, OPN3, OSBPL7, OTUD1, PABIR3, PAN2, PARP10, PBXIP1, PCIF1, PCK2, PER1, PHLDA1, PHLDB3, PIM1, PIM3, PLD1, PLK3, PMAIP1, PMM1,
PPP1R15A, PPP1R18, PREX1, PROCR, PTK6, QSOX1, RAB11FIP5, RAB9A, RASA4, RASA4B, RCCD1, RIN1, RMI2, RNF19B, RNF26, RP11-465B22.3, RPL22L1, RPUSD3, RRAS, RUMY3, RUMY4, RUSF1, RXRB, SAT1, SBNO2,
SCRN2, SDC4, SEC24D, SEMA3B, SEMA4B, SERPINE1, SGSH, SH3BP2, SIK1, SLC12A4, SLC44A2, SLC4A7, SMIM14, SMOX, SNAI1, SOCS3, SPOCD1, SPRYD3, SQOR, SSTR1, STAT5B, SUMF2, TBC1D8, TCIRG1, TCP11L2,
TEF, THRA, TIPARP, TMEM167B, TNFAIP2, TNFAIP3, TNFRSF1A, TNFRSF21, TRAF3IP2, TRPM4, TSC22D1, UBALD2, VAT1, VEGFC, VMP1, WBP2, WEE1, YIPF2, YOD1, YPEL2, YPEL5, ZC3H6, ZFP36, ZFP36L1, ZNF581

Down-regulated or lower (250):
TXNIP, MED17, PAPOLA, NCBP1, EIF1AX, DNAJA1, TRPM7, CASP2, RBM8A, EIF4EBP2, H3C14, ATP6V0A2, ZNF778, STS, FAXDC2, TXLNG, KIF1C, STARD7, H3C4, SLC7A6, SAMHD1, HNRNPM, HSPA8, ALPP, REV3L,
SACS, SDAD1, MAPKAP1, KIR2DL5B, YWHAB, CHORDC1, FOXE1, NOL9, POLA1, UBE4B, DSEL, CUL3, H2AC13, CCT6A, SGK1, RBM14, NCLN, DNAJB1, CCND1, VMA21, FUS, SLC38A1, CICP14, ZNF473, NT5C2,
SLTM, EIF5, CHML, SRSF3, ZC3HAV1, PHTF1, SRRT, TMEM250, RDX, CDK6, GNL3L, RBMX, NSUN2, MAEA, USP7, MEPCE, CSNK2A1, LARP4, YLPM1, PRMT7, CHRNA10, POLR3C, TOR1AIP2, SLC1A3, EIF3A,
SLC7A11, FBXO9, ILF3, LPCAT1, HERC2P9, H1-5, FLRT2, PLAGL2, SLC25A13, SRSF2, DDX39A, POLR1A, URB2, AP5M1, AMH, AL589743.1, TMX2, HCCS, SUGT1, BRI3BP, CLSPN, TAF15, PDCD11, ZNF469, POLR3H,
NPTX1, PIK3R3, H4C4, MRTO4, H3C13, RIPK1, HSPA1A, RP11-468E2.2, H2AC14, ZNF81, ZBTB24, ANTXR1, PSME3, ALG1, H4C2, SF1, DYNLL1, FAM111B, EBNA1BP2, RPL6, LCMT2, NOL8, H4C16, ABCD3, TCP1,
ALPG, GSK3B, ZNF195, SH3BP5L, NAA50, SYNCRIP, PHF20L1, GLYR1, H2AC12, MAMDC4, H3C15, ABCF2, CTPS1, L3MBTL2, H4C14, ARPC1A, SLC5A6, H1-1, HEXIM1, TRA2A, SLC35B4, SLC45A4, SUPT16H, SRSF10, MPHOSPH8,
SFPQ, H3C1, RBM12, NCR3LG1, HSPH1, NCOA5, CERK, KIAA0232, H2BC3, AC240274.1, NXF1, DNAJC11, SPRING1, CALM1, DCAF6, H2BC10, CFAP44, CCT2, TRAK2, FAM168B, ALG8, AGAP6, TM9SF2, H2AC15, DHX9,
ZMPSTE24, PLK2, UBE2K, SRSF7, TXNDC5, ICE1, H4C8, SLC38A5, ANKRD52, AKIRIN1, H2AC4, PRKAR1B, TRA2B, SRSF1, KIF5B, ZDBF2, RRP1B, RRP15, NIPA2, HYAL3, UNC119B, INTS3, EIF4G2, HGSNAT, SKA3,
STIP1, ODC1, HDAC1, ARID2, PIEZO2, ESCO2, RP1-34B20.21, RANBP2, PTPN11, USP34, ETF1, C6orf62, VAPB, PPP1R10, BEND3, BTBD7, TFRC, MBD3, POP1, SOS1, H3C7, TMEM140, SPINK5, SKP2, ASPM,
PITPNA, SBNO1, API5, HSPA1B, UTP11, ZNF326, CCDC47, SRSF6, HTRA1, DDX46, PTP4A2, TRIM25, H4C1, AMD1, PSMD12, UTP20, ADGRA3, NT5DC2, DIDO1, EIF4B, DGCR8, BCLAF1, NF2, LHX4, NUP214

Study: GSE139929
